LJP007 HCC515 24H-PHA-767491-3.33
Homo sapiens, Enrichr library LINCS L1000 Chem Pert

Set type: genes differentially expressed after treatment with a drug or compound
Resource: https://clue.io/

Up-regulated or higher (32):
- ACKR3 (atypical chemokine receptor 3)
- CCNB1IP1 (cyclin B1 interacting protein 1)
- CHD7 (chromodomain helicase DNA binding protein 7)
- CXCL11 (C-X-C motif chemokine ligand 11)
- DNAJB1 (DnaJ heat shock protein family (Hsp40) member B1)
- EDN1 (endothelin 1)
- FAM171A1 (family with sequence similarity 171 member A1)
- FBXL12 (F-box and leucine rich repeat protein 12)
- FOXJ3 (forkhead box J3)
- HLA-DMA (major histocompatibility complex, class II, DM alpha)
- HSPA6 (heat shock protein family A (Hsp70) member 6)
- HSPH1 (heat shock protein family H (Hsp110) member 1)
- IGFBP3 (insulin like growth factor binding protein 3)
- LOC100499177
- LRRN3 (leucine rich repeat neuronal 3)
- MSLN (mesothelin)
- NDRG1 (N-myc downstream regulated 1)
- NELL2 (neural EGFL like 2)
- NFIB (nuclear factor I B)
- PKP2 (plakophilin 2)
- PLEKHF2 (pleckstrin homology and FYVE domain containing 2)
- PLK2 (polo like kinase 2)
- POSTN (periostin)
- RBKS (ribokinase)
- RPL22 (ribosomal protein L22)
- RSL1D1 (ribosomal L1 domain containing 1)
- S100A2 (S100 calcium binding protein A2)
- SLC38A1 (solute carrier family 38 member 1)
- STK26 (serine/threonine kinase 26)
- SYBU (syntabulin)
- TAGLN (transgelin)
- ZFP36L2 (ZFP36 like 2 zinc finger CCCH-type)

Down-regulated or lower (69):
AEBP1, BEX3, C4BPA, C7, CAPN1, CAV2, CCL2, CCND3, CD59, CD81, CD99, CDKN1C, CFI, CHN2, CLCA1, CLEC2B, CRISPLD2, CSF2RB, CXCL8, ENPP2, FABP5, FCN1, GABBR2, GTPBP8, H2AX,
HNMT, HOXB7, IFI16, IGFBP4, IGFBP5, IGHM, IGLL3P, IGLV2-23, IL1R1, ITGB5, ITM2A, JCHAIN, JPT1, LTF, LYZ, MAP3K5, MCL1, MOCS2, NDN, NUSAP1, OLFM4, PCSK1, PDGFD, PDGFRA, PLAAT4,
PLBD1, POU2AF1, PSPH, PTGDS, REG3A, RGS2, RRM2, S100A12, S100A9, SH3BGRL, SLC38A2, SNAP25, SPON2, TAX1BP3, TPM2, TPSAB1, TPSB2, TSPAN8, WNT5A
